# Azithromycin (hydrate)_HT-29

Organism: Homo sapiens
Source: Harmonizome dataset Tahoe Therapeutics Tahoe 100M Perturbation Atlas
Set type: drug perturbation
Association: gene-drug perturbation associations by differential expression of gene following drug perturbation
Measurement: gene expression by RNA-seq

Azithromycin (hydrate) perturbation in HT-29 cell line (Tahoe Therapeutics)

Increased expression (100):
TPT1, RPS6, SLC12A2, RPS12, TMEM45B, FAM13A, BAIAP2L1, SERPINA1, B4GALT5, ITPKC, PLOD2, RNF24, NDRG1, TMC5, PLAUR, LOC102724023, PITPNC1, RPS8, TXNIP, DNM2, ATP1B1, RPS2, ZMYND8, P4HA1, SNTB1,
NPEPPS, B2M, ETV6, BCL2L1, BCAS1, CD2AP, MYH14, ELF2, PAPSS2, RPS3, RHPN2, PGCKA1, PCED1B, ZKSCAN1, BPTF, IFIT2, LGR4, GOLM2, CA12, GCC2, AKAP12, IFIH1, ZC3HAV1, VEGFA, MAML3,
RPL34, ID1, CEACAM1, KRT19, LIMCH1, HKDC1, PIAS1, PHLPP2, RPL21, FRY, MEIS2, CDK19, ERC2, PRKN, PTPRF, DYNC2I1, SPATS2L, MXI1, ESYT2, SERF2, PRKRIP1, KCNK1, LIPH, SAMD12, NFE2L1,
CDC42BPA, USP54, SULT2B1, CLMN, RPS7, BACE2, RPS13, SCAF11, CBFA2T2, RPS27, TMF1, PPARG, PAQR5, KMT5B, NECTIN2, MPHOSPH8, ERGIC1, LCN2, KIAA0232, OSBPL10, GAPDH, PAG1, CLIC5, ADD3, PLSCR1

Decreased expression (100):
TXNRD1 KRT8 ACTN4 PABPC1 HNRNPA2B1 ANXA2 SLC7A11 HSP90B1 CD55 UBC INTS6 RAD21 EIF4G2 MBNL2 VCL FTH1 SQSTM1 HSPA5 ADARB1 PTMA GCLC EEF2 LYZ TMSB10 NFKBIZ
TJP1 EXT1 HSP90AB1 PDIA3 HSP90AA1 CEMIP2 DNAJC3 HSPD1 POTEF FAT1 TOP1 GMDS RAB7A SLC2A1 LDHA SLC38A2 ITGB1 HMGA1 EZR YBX1 HYOU1 TUFT1 TES HUWE1 CANX
LOC112694756 SND1 ZSWIM6 PKM PDIA4 TAF1D FAM91A1 HMGCS1 FOSB APLP2 ATXN1 TRA2A ATP2A2 KRT18 AHNAK ACTG1 SLC7A1 PSME4 SDCBP ECT2 AGO2 EPS8 MORF4L2 RTN4 MYH9
ARL6IP1 SETX EIF3H IPO7 CYP3A5 PCBP2 PLEC CNOT1 PRKDC UBR4 ARIH1 PTK2 ATAD2 ST3GAL1 EGR1 AKAP13 IFRD1 ARF4 TSC22D2 PDZD8 SMG1 ASNS TMEM65 C6orf62 DST
